Cell-essential genes in SW1573
Homo sapiens, BioGRID ORCS

Genes with a Scaled Bayesian Factor (BF) greater than 0 were identified as fitness genes (hits) for this cell line in this CRISPR screen. The modified BAGEL analysis computed gene-level BFs by the sgRNAs by averaging them instead of summing them. A 5% FDR threshold was used.

Cells: SW1573 (Lung Cancer Cell Line)
Setup: Timecourse, 14 Days
Phenotype: cell proliferation
Library: Human CRISPR Library v.1.1 (CRISPRn, knockout, Cas9)
Format: Pool, negative selection
Genes scored: 17995
Analysis: BAGEL
Hit criterion: Score.1 (Bayes Factor) > 0.0
Study: Behan FM (2019), PMID 30971826

Hits (1419):
TBC1D3F EFTUD2 PRELID1 EIF3F CIAO3 PRAMEF6 SF1 MDN1 PDPK1 DNM2 PSMB6 TRMT112 METTL16 SUPT5H SCD DBR1 QARS1 CCT8 RPSA RRS1 WDR33 ALG1 FNTB PSMC2 LRR1
SLC25A3 WDR18 WDR77 RPLP1 UTP4 MFAP1 TRAPPC3 PSMD2 NAT10 CENPM UTP6 VCP CNOT3 COPS5 BIRC5 ITGB5 HNRNPK PUF60 CINP YARS1 MAT2A LSM5 PKMYT1 DDB1 MFN2
GTF2E1 LSM2 SNUPN RRM1 BRF2 SF3B5 POLR2F KIF11 EEF1A1 NCBP2 NOP58 RBM14 GUK1 ANAPC1 WEE1 RSL1D1 MED11 PMPCB PSMA7 YRDC UBL5 UBA52 POLR1F TOP2A TMA7
THOC2 TBL3 SRSF3 SRP54 SRP19 SNRPG SNRPF SNRPE SNRPD3 SNRPD1 SNRNP200 SMU1 PRELID3B SF3B6 SEC13 SBDS SARS1 RSL24D1 RRN3 RPS8 RPS7 RPS4X RPS3 RPS29 RPS28
RPS27A RPS20 RPS19 RPS18 RPS16 RPS15A RPS15 RPS14 RPS12 RPS11 RPL8 RPL5 RPL37A RPL34 RPL32 RPL31 RPL30 RPL3 RPL27A RPL26 RPL23 RPL21 RPL19 RPL18A RPL17
RPL15 RPL13 RPL11 RPF2 RGPD6 RAN PSMD11 PSMB1 PSMA6 PSMA2 PRPF38A PPWD1 POLR3B POLR3A POLR2B POLR2A POLR1B PLK1 PHB1 PAK1IP1 NUTF2 NPIPA5 NIFK SNU13 NCBP1
NARS1 MED6 MAK16 LSM3 LCE1E LAS1L KIF23 IARS1 HSPA9 HMGCS1 H2BC9 H2BC7 H2BC3 HEATR1 GTPBP4 FAM86B1 ERH EIF4A3 EIF1AX DKC1 DHDDS CSE1L CLP1 CDC27 CCNK
BUB3 BCL2L2-PABPN1 BANF1 AURKB ATP5F1A ALG1L1P ABCE1 EEF2 U2AF1 RBMX WDR43 XAB2 POLR2G MAD2L1 CPSF3 COPB2 RPS21 CDK7 GINS1 RPL12 GMPPB RACK1 COPS6 CDK9 RANGAP1
NAA50 GPN2 ESPL1 SPC24 POLD1 ALG2 SS18L2 MRPL45 RUVBL2 RPL27 DDX54 UBTF PSMA3 ATP5PB PRMT1 SNRPA1 CDK1 TONSL RTF2 MARS1 ACTR2 SF3B3 CTDP1 ACTL6A RAC1
DAD1 ARL2 RPL36 LTO1 RBBP4 SNRNP27 AARS1 ISCU GINS2 KAT8 EIF4A1 PSMB4 LUC7L3 MED4 DTL RPL7A SRBD1 PSMC3 PPIL2 ATP5F1D CHCHD4 RPL23A GTF2E2 SACM1L LYRM4
KIF18A CDC16 RPS23 CDC7 ARIH1 UBE2I CKAP5 RPL4 SF3A3 MCM7 RPL10A RPS5 WDR75 NUBP1 UXT PLK4 CARS1 NSF COPB1 PSMG4 SF3B2 EIF3B RPL13A MRPL10 RPA2
POLR2K EIF6 EIF3A PES1 PHB2 RHEB CENPE ACTR10 SPDL1 TUBGCP6 CDH11 DHX33 TOPBP1 VPS28 SUPV3L1 PSMD12 PRPF31 TUBA1B SAMM50 ERCC3 NOL9 ZNG1C HAUS1 UBIAD1 NOP56
ORC6 RPL35A TARDBP POLR2D CRNKL1 YKT6 TRAPPC1 VARS1 TICRR PSMB3 RAD51 INTS9 NMD3 ATP6V0D1 ANAPC10 TSR2 ATP6V1A HNRNPL SYMPK RPA3 TSLIG1 DDX56 INTS11 SKIC8 RPLP2
SNRPD2 RBX1 EIF2B2 TAF6 RPL7 RPL38 NAPA RPS25 SRSF2 POLR2C NOP16 DYNC1I2 C19orf53 TOMM22 DDX49 MCM5 NUF2 CTCF SOD1 EIF3D CHEK1 PFDN6 TSR1 PAFAH1B1 XRCC6
CENPK EIF3CL HSPA8 RPP38 GPN1 TRAPPC8 MED20 PCNA RPL36A PRPF38B NXT1 MRTO4 ABCB7 FBXO5 CDC23 PNPT1 NOL7 NKAP ABT1 RPA1 NUP160 CTNNB1 SCAP CHAF1B CIAO2B
SNW1 MRPL11 PRPF8 RPL22 SF3B4 SPCS3 MCM3AP TTC27 SART3 EXOSC4 GTF2B TEFM CPSF6 NUP85 MED30 UTP15 RCL1 SPC25 EIF2B5 SSU72 PSMA1 FARSB VDAC1 CENPW CDT1
MRPS21 PSMB5 DYNLRB1 CDC45 MYC UFD1 PPP2CA MYH9 GSPT1 SMC4 CTR9 GTF2A2 IGBP1 LARS1 LSM4 SUPT6H LSM7 GTF3C1 DUT TCP1 H2AC14 NIP7 MRPL46 PRPF19 LONP1
RAE1 THOC5 KPNB1 NPM1 SRSF7 KARS1 DAP3 SUPT16H NEDD1 ERCC2 RCC1 SKP1 NUCLEOLIN DCTN6 EXOSC6 CPSF2 PSMD6 EPRS1 MCM6 DHX37 INTS4 DTYMK AFG2B MED22 PSMB2
RPL18 RPL28 MARS2 TOP1 PSMD3 EIF2B4 COPA HEATR3 PWP2 MED14 CDC37 DARS1 SNRNP25 MRPL57 KRTAP5-10 AQR DDOST MED31 DDX47 ECD GNL3 ATR TUBGCP4 AFG3L2 BUD23
DONSON RIOK1 NAPG CCT3 PPP4C TRNT1 IDH3A PCID2 LETM1 SDE2 PPAN MRPL55 POP5 AK6 SF3B1 PSMA5 PFN1 SUPT4H1 RABGGTB DDX21 CAPZB MRPL47 COPS2 MRPL21 BYSL
NUS1 TBCD SMC1A NDUFA8 H2BC21 ELL RPS24 AAMP CSNK1A1 RBBP6 GARS1 UTP20 SARS2 ATP6V0C SF3A2 NUP133 SSRP1 TUBGCP2 RPL14 DIMT1 UTP18 PFDN2 WARS1 RPL6 ALDOA
DDX39B WDR82 NEDD8 POLR1H ITGAV SNAP23 COPZ1 PCBP2 MTREX RPS6 BCCIP EFL1 SAE1 NOC4L MRPL34 PCBP1 MRPL41 UQCRC1 ALG11 PSMB7 EIF4E NOL10 CWC22 NUDT21 MTOR
LCE2A TXNL4A RPS9 PSMC6 POLR2I FARSA EIF3I DDX10 CCT2 SPOUT1 HAUS6 NUP88 EXOSC3 CSTF3 TIMELESS SKA1 NOP10 NOC2L MCM2 HYPK GOLGA6A PRMT5 NSA2 UROD EIF2S1
TANGO6 ELAC2 VCY NELFCD CHAF1A EXOSC2 FNTA VCX2 RPP14 PAM16 IFITM3 IMP3 MZT1 PPA1 RRM2 MRPS22 U2AF2 FECH CDC123 HTATSF1 RPP21 MED28 KRTAP9-4 PSMD14 SRSF1
POLA2 PDRG1 PLRG1 TRAPPC11 RHOQ BRIX1 CCT7 EIF5A RPAP1 GGTLC2 HAUS3 CELSR2 COPE PPP1R8 IPO11 RMP64 TUBGCP3 MPHOSPH10 POLR1C RPS13 GGPS1 CENPN RIOK2 CFAP298 XRCC5
POLD3 FIP1L1 RRP7A CRCP UPF1 DNAJA3 ZPR1 H2BC15 SEC61G ATL2 PCF11 POLR2E UBE2D3 ANKLE2 TRIAP1 TFIP11 URI1 GINS4 H3C14 RRP1 RFC5 COX17 AIRIM DYNC1H1 CPSF1
NCAPG SF3A1 TAF1B XRN2 POLD2 UTP25 TRIM49D1 TNPO3 ARFRP1 TAF1C RBBP8 ATP5MG NDUFB9 NDUFA6 PARS2 ARMC7 AFG2A DDX18 PGGT1B SDAD1 FCF1 PDCD7 H2BC4 POLR2L OGT
RFC4 CCNB1 EXOSC7 RBM17 FDX2 MRPS25 YBX1 RPL35 MVK RPLP0 EXOSC9 ANAPC2 NOL8 SRP9 EIF2S2 MCM4 TXN DHFR2 HSCB BOP1 NOB1 STX18 RNF113A TBCB ANAPC4
NRDE2 CDC73 PPP1R11 TXNL4B UBA1 POP1 DCTN5 NCAPG2 ARCN1 EIF2B3 UBB TRRAP THOC1 SLC35B1 CLNS1A VMP1 MTBP LSG1 GPS1 SYF2 SAP30BP POLR2H INTS2 DHX16 SNRNP35
TERF1 TARS1 TRUB2 EIF1AD MED18 EIF3M SYS1 CCNL1 RAMAC RACGAP1 PRC1 MBTPS1 RNF20 CHMP2A CDC42 MRPL4 PSMD13 CDIPT NAA38 ZNG1A SNAPC2 PWP1 SIN3A DHX15 HINFP
ATXN10 USP39 PRPF3 HCFC1 OPA1 SREBF1 TOP3A GET4 MIS12 PPP1CB NDUFS2 NDUFS8 NOL6 UBR4 NARS2 DHX9 NDUFV1 RRP9 YAE1 AHCYL1 NDUFB3 GTF2H2C ZBTB35 THOC3 TUT1
ZBTB17 ETF1 H2BC12 GMNN RARS1 ATP5PO TOMM40 KRTAP4-11 NUP155 LDHA GABPB1 HSD17B10 YJU2 SLC7A6OS MAX SPCS2 SDHC ELOC NOL12 VIRMA DMAP1 LTV1 SMC3 CHERP NUDC
H2AC17 BRF1 NVL GRPEL1 LCE1F NHP2 UQCRFS1 KRTAP5-8 POLRMT EIF1 NRBP1 PSMG3 NUP43 ABCF1 INTS8 AARS2 EIF3J ALYREF TUBA1C DSN1 MRPL50 ZCCHC9 PSMG1 RPL7L1 CYCS
CDK11A CDC20 SMC2 PRAC1 WDR36 SAP18 USP5 PDCD2 ZNF705D STRAP COX5A UBE2C EIF4G1 GRWD1 WDR3 MRPS14 GTF2H1 ATP2A2 POMP DDX59 KRTAP5-6 ATP6V1B2 NDUFA13 CCNA2 EIF4G2
RNGTT ATP5PD HARS1 POP4 SNAPC1 FARS2 HAUS7 RINT1 RPP30 RFC3 MRPS24 DIS3 UPF2 TRAPPC2 PSMA4 GPKOW ACTB USP17L5 FAM32A MRPS6 U2SURP USP7 HAUS4 MED17 RPTOR
MRPS12 WDR12 H2BC13 MRPL28 VPS25 PSMD1 MCPH1 YARS2 DDX3X DNAJC11 GFM1 OSGEP THOC7 BUD31 DBF4 MCM3 NCAPH MEPCE DHX8 EEF1B2 ALG14 729574 NELFB CCT6A TIMM9
POLR3F CDC5L WDR70 LIN52 SRSF11 CENPC MED29 POLR3K BORA NXF2 TIMM44 TTC1 POLE INTS3 COPS8 RNF103-CHMP3 NAA10 TUBG1 NUP50 NDUFA9 TIMM10 SLU7 RPS2 DNM1L HMGCR
UBA2 NUTM2F ATP6V1E1 MDM2 NRF1 TRAPPC5 RBM25 EXOSC5 COX20 BRD4 ELOB ATP6V1D UQCRC2 SART1 PPP1R12A PAF1 DNAJC17 RPAP3 MRPL36 WDR5 RRP15 URB1 SRP68 RBMX2 RPF1
SSBP1 PRR13 CTNNBL1 TMA16 DUXA INCENP SNRNP70 ZNF335 TMEM41A MRPL23 PISD TAF1 PDSS1 POTEM KRTAP5-11 NOP14 SON TFB2M TRMT5 RPS10 SCFD1 NPLOC4 POP7 MRPS10 NUP214
SFPQ BCAS2 RPL36AL DDX20 MLST8 NOPCHAP1 POLR1E RNMT DSCR4 RBBP5 ISY1 TPX2 EIF3E ATP2C1 NELFA SEH1L GNL3L MTPAP PNO1 CCT4 COQ4 CFLAR UQCRH NDC80 MRPS28
MRPL43 MRPS35 PRAMEF5 ERVW-1 MRPS5 GPHRA EIF2S3 TMEM258 SRRT MTX2 ZNF830 GFER NAA20 TOMM20 FAR2 LIMS3 MBTPS2 MRPS34 DDX55 DDX51 IARS2 NSL1 MAGOH UTP11 MRPL40
WDR74 MRPS33 GET3 H2BC11 LCE1A SUGP1 LSM6 LCE2B NDUFAB1 COA5 GGTLC1 GPN3 NBAS MED27 RAB18 PNN LARS2 COPS4 ACTR6 TEX10 UQCR10 TFDP1 NLE1 POTEI CMC1
SETD1A AATF RABL2A HJURP PHF5A NUP153 GINS3 SSX1 NDUFB4 TUBGCP5 MRPL37 IMP4 RTCB UQCRB MRPS17 HAUS8 CCT5 DHX38 IPO13 ATP6V1G1 ESS2 NDUFB7 RBM8A HMGB3 SSX4
MRPL58 AKIRIN2 METTL17 SKA2 FAM25A MED26 MED21 SRP72 CHCHD2 USPL1 CEBPZ COX10 MRPL17 RPL24 RPL26L1 UTP14A DDX24 NDUFB1 UQCRQ LSM11 GOSR2 ACTR1A MRPL16 SBNO1 INTS7
NRBF2 HIGD2A RPP40 H2BC6 RFT1 TOE1 PPP2R1A NUP205 EXOSC8 ARGLU1 KRTAP4-2 NCAPH2 BPTF PRIM1 KANSL2 EIF5 SNAPC3 GATB POTEJ ACTG1 HNRNPC MED9 MYBBP1A SRCAP CRIPTO
RARS2 RPUSD4 ISG20L2 NGDN NDC1 HMGN5 MCRS1 SRRM1 USP10 SRPRB CRLS1 RTF1 PRAMEF1 MICOS10 OTOP1 NDUFA3 MRPL48 MPHOSPH6 DCTN3 RPL37 AURKA ORC4 POLR3C VCX RBM19
GEMIN7 KCTD10 HNRNPH1 DHPS GPATCH1 INO80 SNRPB MTG2 MASTL ADSS2 RAD51C TWNK WDHD1 PRPF6 CRCT1 GTF3C2 ARF4 MRPL9 GTF2A1 IDI1 TRIM48 ZNF407 ATP5MGL SHQ1 RNPC3
AMD1 MRPL19 CACTIN DDX52 GMPS COX5B ASCC3 NOC3L CEP55 MMS22L PMF1 ZNF236 DDX28 PTMS KRR1 BUB1 RPAP2 PHAX TARS2 WDR55 SACK1D RTTN NOP53 TAF1A MRPS7
YAP1 SEC63 BRAP DNAJC8 TP53RK PABPN1 H3-4 LCE2C CARS2 PTK2 CCNH DPCD GOLT1B C12orf75 LSM14A POTEG PCYT1A SLBP NCAPD3 MRGBP ZNF207 RBMXL1 DCTN2 HSD17B4 TSEN2
YWHAE SLC25A26 YPEL5 SPDYE1 PSMC1 POLE2 LCE2D SLC39A7 GBF1 ISCA1 TTK MRPL38 TMEM183A RPN1 LMNA DDX41 TSG101 EIF3G ZNF141 NDUFS5 MTRF1L PFDN5 MRPL27 ESF1 DNTTIP2
KRTAP21-1 COX4I1 NPAT MED19 DEXI CSTF1 AK2 EBNA1BP2 TAF12 MRPL15 THAP5 SIGLEC11 C6orf89 BUB1B BAK1 SCGB1C1 FBXW11 MRPS11 KANSL3 LYPLA1 TMEM242 PKM HMGA1 KCMF1 ZNF574
CHMP6 PSMC4 TBP BANP LAMTOR3 MRPS2 MRPS18A KRTAP5-1 RPS19BP1 MRPL44 PSMD7 SMG1 GNB1L TRAPPC13 ASB17 PMF1-BGLAP FSAF1 AHCTF1 RAB1A MRPL20 WBP11 EEF2KMT SUGT1 ACLY FKBP1A
UBE2L3 SOD2 ORC1 RBM39 UBE2S H2BC8 CYB5B NDUFAF8 NUBP2 CIAO1 CHCHD3 GEMIN5 FCGR1BP CTAGE9 CENPI EGR2 MRPL18 PNKP HSP90B1 MRPL42 ANAPC5 CEP85 INTS6 NOP2 USP37
TUBG2 ILF2 SLC25A38 GTF3A DPAGT1 ENY2 DDX27 ATP5F1B AMY1B DDTL MIPEP MED8 ZNF273 AK4 DDT ACIN1 PNISR TTF2 RPN2 COX6C TPI1 WNK1 POLR1D ZNF559 SSX3
NAA25 EIF3C KNL1 POLR3E CNOT7 SMS MRPS31 NUFIP1 RRAGA PA2G4 EXOC3 CHMP3 PPP1R14B SNAPC4 MRPL3 CDK6 URB2 DDX23 MYL12A SKP2 RMP24 MYRF MED7 TUBB TIMM13
ANKRD36 WDR25 BACC1 PSAT1 H2AJ NDUFS1 DR1 NUDT4 DPH3 ANAPC11 DDX5 LGALS9C CCDC25 EP400 CENPL LIMS1 SVBP FAU NDUFA5 NDUFS7 SPRTN FAM168A NDUFA11 C5orf15 MRPL22
PINX1 YTHDC1 PELP1 HEPN1 BCS1L SRPRA NOL11 MTIF2 PRP4K HUWE1 BTBD7 CIAPIN1 PREB SCG5 EMC7 TRIP13 PTMA ATP6V0E1 CHCHD1
